# USF1

Organism: Homo sapiens
Source: ChEA3 benchmark signatures
Content: genes that change after knockdown of a transcription factor in a lymphoblastoid line

Genes (600):
TMEM138, MRPL45, NME2, ST7, CENPK, CD44, AGL, HSPA8, MINDY3, ZNF608, NRGN, KLHL9, TCL1A, KIF7, UNC50, MIR155HG, ALG10B, BTBD10, CA12, ENOSF1, ATOSB, RAB18, MTFR1L, KLF2, MRPL38,
ASB7, PPP1R15A, BASP1, PDXDC1, TCIRG1, CXCL9, ADNP, DUSP23, BEX4, CDKL3, PTPN6, PPIE, PCNX1, TOPBP1, SMCO4, SERPINB8, ZNF350, MPHOSPH10, MADD, AHI1, KLK1, NLRP7, ZFYVE26, EP300, FOSL1,
TIGD5, RND3, TRAF3IP2, ECHS1, DDX41, ATP1A1, KLHL3, TRMT1L, RIMOC1, HINT3, DUSP4, METAP1, GINS2, SCIN, BEX3, INSIG2, STEAP2, SLC44A1, NT5DC2, SIGLEC14, NR2C2AP, TM2D1, GNPDA1, ZCRB1, CCR7,
DNAJC12, APRT, TOMM34, NXPE3, CEP152, LAMP5, MMGT1, FUCA1, RRP7A, SH3GLB2, YY1, SGPP2, ABLIM1, UHMK1, CST3, LOC100129917, GCH1, BCL11A, KDM3A, OSBP, FBXW11, PDIA4, APOBEC3H, AIRE, ABHD15,
RTL8C, DESI2, LRRC26, MCM3AP, PGLS, LEF1, PRICKLE3, ASPSCR1, MACIR, CD86, UBXN1, FAM81A, DPY30, ACTR6, CUTA, ZNF12, COL5A1, INSIG1, PRDM4, PHKB, EMX1, ALOX5, FBXL15, ALCAM, MZT1,
PRR7, SLC18B1, CEL, NAXE, YTHDC2, SMPD1, SUPT5H, NANOS3, CCSER2, SRM, TKFC, CAMP, FBXW9, FAM222B, TSPAN18, USP1, LPAR5, RFTN1, DYNLL2, DPYSL4, MTHFD2, GALK1, PLEKHH3, GOLGA1, DEPP1,
SYNM, TAP1, FOXO4, MTHFR, CHMP1A, BICRA, GPR15LG, NR2F6, CDKN2AIP, AP1B1, LGALS14, ALDH2, RAB3IP, NELFB, CRYBG1, TOR4A, GNA15, CHMP5, PLPP3, CCNE1, C2CD2, RHNO1, ZNF16, ADAM15, DCTPP1,
RNFT1, FKBP2, CRKL, EXO1, CLCN7, ZFYVE19, LAG3, SKP2, GLMP, ID2, ZNF213, CXCL10, GEMIN2, SOCS2, PDLIM7, BBS7, LRR1, GUCY1A1, GALNT18, TSPAN5, TNFRSF11B, ASF1A, GLA, PON2, ETFB,
LRP5L, CPT2, SVBP, LIN7A, MR1, ADM, IFNAR1, PTBP1, DCAF7, S1PR1, MPC1, TRIM24, ZNF564, TBC1D15, SMAD3, VGLL4, SLAMF7, SNORD15B, MISP, RNF103, PRMT2IP, SORT1, ENDOD1, USP51, JADE3,
SGO1, ENTPD1, BEX2, GTF2B, ZNF219, AGMAT, ZNF583, STAMBPL1, PINK1, IL23R, TRIM47, SDHAF1, CFAP20, COMMD3, NINJ1, IFNG, TNFRSF21, RCBTB1, ODC1, CPTP, TENT5C, USP5, ZW10, KANSL3, IRF4,
PLCL1, MT1F, TMEM158, IKZF1, SPACA9, NUP54, FAT1, NFE2L2, CD83, ZNF337, DICER1-AS1, PDE4B, ZNF254, APEH, MAP2K2, FBXO32, CFDP1, SRP54, KCNK1, TAGLN3, IL32, SLC61A1, FAS, AGAP1, GMIP,
SMAP2, EI24, RAB1A, UNQ6494, CD226, DLK2, NADK2, TMEM44, OSER1, MMRN1, TNFRSF18, EEIG1, TGM2, TRABD2A, GNAI2, INHBE, KLHL13, DCP2, LINC01018, BMS1, TRAPPC1, PINX1, TEX10, SLCO5A1, POMT1,
CORO1B, IL10RA, IKBKE, NCK2, WDR13, PLCB2, SLC33A2, ZNF691, CCL5, DENR, ACO1, RRAD, CEBPG, SGSH, ATP11C, TUBG1, PARP14, AHSP, CTSA, ARL5B, CRNKL1, U2AF1L4, GRAMD2B, TMEM101, PAXBP1,
NKG7, GNAS, XRCC6, SPECC1L, DDIT3, PPM1D, SPINT2, TTC3, SH2D3C, NECAP2, CD69, DSCC1, OSTM1, DNAJC10, SOCS7, OXTR, ADD1, IFNLR1, LZIC, TTL, IGSF3, TRIM8, POLR3GL, LRRC20, MIER1,
CDT1, TMEM185B, TBC1D9, GCNT3, PA2G4, NAA20, BCL7B, KCTD13, SPRED1, TIMM10, RUNX3, TTC9, SPCS1, BAX, ANG, RBBP8, GAPT, DICER1, ILKAP, PXT1, GPN1, CA5B, BLZF1, INPP5A, COQ2,
PRICKLE2, PTGER2, MRPL2, FEM1A, ZNF630, EXOSC9, EPSTI1, WASH7P, SNRPA, REX1BD, SLC25A44, CXCL8, PPP1R18, POLM, GOLT1B, C9orf78, ZNF256, TPRG1, PPP3R1, MT1X, NRP1, TMEM120A, PDE4C, RASA1, MRPS16,
PAOX, CSK, FCMR, KLHDC3, CFAP119, DDX51, MAGED1, SIRT4, MAPK13, DEF8, DUSP2, TMED2, ZYX, DNAJB9, CTR9, DPM1, C8orf76, CMPK2, TESK1, CXCL14, SERTAD2, TSHZ1, NEDD9, YJU2, EDC4,
SPATA7, NINJ2, MTMR2, MRPL37, FFAR2, PCK2, NFIL3, RAVER1, CLCN6, WDR19, TFAM, RNF19A, DERA, MYRF, FAM168B, SRRT, C19orf38, SLC15A3, SCYL1, NAB1, ATP6V1D, UBE3A, YRDC, UBXN6, COG4,
ATXN10, RWDD2A, LACTB2, GFOD1, MYLIP, TEX264, LONP1, PTMS, UBN1, IFI27, LTAP1, CHMP2B, SPRY2, HES4, USF1, HIGD2A, MAPKAP1, ANAPC11, CXCR5, MAML1, PPOX, GALC, RNF144A, HSBP1, CA4,
CHCHD6, ICAM1, ZDHHC5, TSR2, POLR2C, GSTZ1, CAV1, SLC25A15, ZFP82, JUN, LRMDA, INIP, FBXL12, MLST8, KDM6A, RPP25, TWSG1, ERLIN2, DOP1A, NME4, PADI4, SYNGR2, PTRH2, YME1L1, ZNF358,
TMEM177, SNX11, ADORA2B, PIGH, REPIN1, C1orf122, PDCD6, TLR10, LIG4, XRN2, TRIB1, ARGLU1, AP2B1, CLIC6, GHDC, MT1E, EXOSC3, MTR, STRN4, MCF2L2, COL9A2, NCF2, XTBD1, SERPINE2, LRRC31,
TPST1, TLE6, ST3GAL1, CCDC134, EDN1, PPID, TYMP, SLC35B2, AHCTF1, MT1A, S100A9, SERTAD1, PAGR1, NRAV, NPLOC4, CD96, METTL27, NRIP1, GADD45A, TARBP1, FAIM, RHOBTB3, ZNF35, CYP20A1, NUP50,
PITPNM1, SPTSSB, RIC8B, CEP170, FOCAD, ZFPM1, FASTKD4, ZNF654, STAT5A, FAM53C, CEP55, LRRC40, RFC1, ZFX, DRAP1, PLA2G4C, FN3KRP, CAPN1, EGR1, YJU2B, COMMD1, ZSCAN25, FOXRED1, PPP4R3A, WDR1,
GDF15, STAT4, LRRK1, CITED2, C15orf61, BLK, ALG13, DDX52, SLC38A1, SNORA50C, VPS41, FGGY, LTV1, BAP1, LZTFL1, SAT1, ZSCAN26, CDC42SE2, TECR, TPP1, ANKRD33, TGM5, UPB1, RTL8A, SLC6A4
